# eltanolone

Organism: Homo sapiens
Source: Harmonizome dataset LINCS L1000 CMAP Chemical Perturbation Consensus Signatures
Set type: small molecule perturbation
Association: gene-small molecule associations by differential expression of gene following small molecule perturbation
Measurement: gene expression by L1000 assay

Increased expression (217):
SMARCAL1 HARS1 PSMC5 HOMER2 KRT37 HYDIN PDLIM1 QDPR MS4A2 H2BC14 SPAG7 DZIP3 LHPP DIDO1 AATF HSPB1 ARMH3 H2BC3 NRSN2 AARS1 DRD3 RAB3GAP1 PDCD11 DNAJC7 SAP30BP
BCS1L ATIC SEC14L5 MMS19 TTC1 CSTF2 CPLX2 HOXC11 TAS2R7 KLF8 UTS2 KRT76 CNOT1 GSTM5 AVEN MTNR1B SNRNP40 KCNAB3 KXD1 PYCARD TBCE VILL CZIB H3C1 TTN
EIF5A RGSL1 RACK1 HMGA2 EIF2B3 UPF2 KCNH2 MARS1 ZC4H2 XRCC5 CTNNBL1 NUCLEOLIN SLC15A3 MYBPC2 RAD52 CHAF1A FAF1 EMP3 TBXT CAPN6 EIF4EBP1 OPRK1 PCBD1 MAP7D3 ACOX2
MYL6B TMEM140 PIGR F10 UGT2A3 BCCIP NAT10 PDE12 COPS6 MAP2K5 KRTAP4-7 CLDN6 ARL2 GATB NQO2 FOXF1 KRT9 DNAJC1 H3-4 TIMELESS KRT6A ATG7 GALR3 AJAP1 SMAGP
NLE1 NME4 MZB1 TUBB1 AZGP1P1 CARTPT ACLY THOC6 CNNM2 GLA CCHCR1 TRPV5 REXO4 SNRPA APLP1 MYRIP HRC LAS1L GNRHR HIRIP3 MGAT5 BTG2-DT WDR18 FKBP15 LARP4B
EXOSC5 SLC17A1 ISL1 ABCF1 STX2 FRZB ATP5MC2 ANXA6 TTC39A CMA1 MUTYH HJURP NFX1 USH1C IFNA6 KL PLBD1 GOSR2 HIVEP3 ANAPC1 HHAT SAE1 CHD1L MPDU1 VENTXP1
TACO1 ABLIM1 ERCC1 ZFAND3 CNP NHEJ1 PSMD4 SP140L ERAL1 NIBAN1 POU4F2 GRIK1 SECTM1 PIH1D1 LGALS2 OR2B6 CALB2 JAM3 GPR50 BDH1 FIRRM ANGPTL7 SYNPO2L CFAP70 CYP2B6
CYP27A1 RBMY2FP MYOG CDKL5 KCNK12 POLR2C INVS RET PRDM11 ITM2C DCAF1 SART3 RTCB LILRP2 UFC1 PNLIPRP2 ZFY CPLANE2 RUVBL1 ACTC1 GPR3 MRPS34 PTPRN2 ASMT DNAJA4
NACAD SPINK5 MDM4 RPAIN LRP2 DRD4 GDNF GOT2 TLK2 INSRR NUP88 ATP5F1B ZMAT4 TRAPPC12 TRPM3 RBFA SEMA7A

Decreased expression (226):
TRIB1, ATMIN, GMNN, EGR2, VAPA, SKI, GOLPH3, MYL12B, SPTSSA, KLHL2, ACSL1, IL1RAP, BAZ2B, SOS2, ANKRD12, AKAP11, RNF19A, JAG1, ZNF778, RAB2A, MMD, GOLGA8A, AP5M1, RGS17, RAP1A,
RAB6A, HOMER1, CCR1, UBE2D1, PHLDA2, PDP1, FBXO9, KAT6A, CYRIB, CAMSAP2, PDCL, UBE2W, EGR1, ABI1, TSPAN5, GMFB, CAPZA1, SUSD6, PSMG2, GOLGA7, MTCL2, EGR3, IL1R1, VSIG4, MAF,
OSBPL8, OLIG2, FAM3C, C1D, TMEM50A, FBXO34, LRP12, OXCT1, ERMP1, RAB8B, STXBP3, ZC2HC1A, TFAM, TAF2, ACBD3, SELENOP, CAPZA2, GPM6A, SCAMP1, CPNE3, SMNDC1, PARD6A, ATP6V1A, MAPKBP1, C5orf22,
CCNA2, CAT, CTSB, NCOA3, PRSS21, SNRPG, POLR1D, CMTM6, FOXO1, PDGFB, NAPG, DERL1, TMX4, PPP1CB, IFNGR1, PRELID3B, CHSY1, ACRV1, CMPK1, TDO2, SLC12A8, PPP1R16B, TAB2, RFK, RNF144A,
PPFIBP1, ATP6AP2, GNPTAB, LRRC40, HECA, ENY2, SLC25A32, TM9SF2, NAMPT, SP4, GPSM2, TMEM9B, API5, ZNF266, BCL3, SAV1, E2F3, NRN1, PIK3C2A, TWSG1, KDELR2, EED, CYTH1, NFIB, CRB1,
RNF139, EIF1AX, TYMS, VPS26A, ZNF410, ALDOC, S100A3, SLCO2B1, CMC2, CR2, IL13RA2, F13A1, NEDD9, LZTS3, PPP4R1, ICAM3, SPATA2L, VPS4B, BMAL1, SLC67A1, F5, SHCBP1L, RBM7, PSMG1, POLR2K,
PAQR3, ACTR2, TMEM50B, ZER1, CCDC186, TNFRSF9, SEPHS2, ARL4A, IMPA1, FRMD4B, LYPLA1, RAP2C, THAP12, EPB41L2, YES1, PIK3R1, RDH11, MAPK1IP1L, RAD21, CDK1, RALA, OLR1, GRIA3, SOX10, CNIH1,
NDST2, TIPRL, TPST1, SLC35E1, TMX1, WDR91, FASTKD3, PLPPR1, CPOX, HPRT1, TCF4, MGAT2, PELI1, RNF38, BZW1, ERO1A, ACSBG2, ENTREP1, PIK3CA, RALGDS, HACD2, ATRN, KCND2, MED4, GPR137B,
ZNF443, PMS2P3, IRF2, TRAK2, AFDN-DT, DUSP4, LGALS3, PANK3, FZD6, PPP1R13B, TRIM33, COL4A3, SOHLH2, HGD, PCMT1, APOD, HIF1A, ZNF587, VEZF1, SIM2, TMEM106B, ZNF768, NNMT, LAPTM5, SEC23B,
RORA
